Organism: Homo sapiens
Source: Harmonizome dataset LINCS L1000 CMAP Signatures of Differentially Expressed Genes for Small Molecules
Set type: small molecule perturbation
Association: gene-small molecule associations by differential expression of gene following small molecule perturbation
Measurement: gene expression by L1000 assay

Increased expression (37):
- 1060P11.3
- APOD (apolipoprotein D)
- ARHGEF3 (Rho guanine nucleotide exchange factor 3)
- ARID5B (AT-rich interaction domain 5B)
- BCL6 (BCL6 transcription repressor)
- CA12 (carbonic anhydrase 12)
- CA2 (carbonic anhydrase 2)
- CEBPD (CCAAT enhancer binding protein delta)
- CFH (complement factor H)
- CP (ceruloplasmin)
- CYBA (cytochrome b-245 alpha chain)
- EIF1AY (eukaryotic translation initiation factor 1A Y-linked)
- EPHX1 (epoxide hydrolase 1)
- FGFR2 (fibroblast growth factor receptor 2)
- GRB14 (growth factor receptor bound protein 14)
- H1-2 (H1.2 linker histone, cluster member)
- H2BC12 (H2B clustered histone 12)
- HES1 (hes family bHLH transcription factor 1)
- HEY1 (hes related family bHLH transcription factor with YRPW motif 1)
- HNMT (histamine N-methyltransferase)
- IGFBP1 (insulin like growth factor binding protein 1)
- KDM3A (lysine demethylase 3A)
- MAPT (microtubule associated protein tau)
- MGLL (monoglyceride lipase)
- PECR (peroxisomal trans-2-enoyl-CoA reductase)
- PERP (p53 apoptosis effector related to PMP22)
- PIK3R3 (phosphoinositide-3-kinase regulatory subunit 3)
- PIP (prolactin induced protein)
- RPA2 (replication protein A2)
- SELENOP (selenoprotein P)
- SH3BGRL (SH3 domain binding glutamate rich protein like)
- SLPI (secretory leukocyte peptidase inhibitor)
- TSC22D3 (TSC22 domain family member 3)
- TSEN2 (tRNA splicing endonuclease subunit 2)
- TSPAN7 (tetraspanin 7)
- TYRP1 (tyrosinase related protein 1)
- VAV3 (vav guanine nucleotide exchange factor 3)

Decreased expression (66):
ACTA2 AEBP1 AKAP12 ALDH1A3 AP2B1 AREG ARL4C AXL CAVIN1 CCN1 CCN2 CD24 CDC20 CDC42EP3 COL11A1 COL4A1 COL4A2 COL5A1 COL5A2 CRISPLD2 DKK1 DKK3 DLC1 DUSP14 FBN2
FGFBP1 FHL2 FILIP1L FOSL1 FSTL1 GADD45A GPRC5A GSDME IGHM JCHAIN JPT1 JUN KRT18 LBH LRRC17 MICAL2 MYBL2 MYL9 NEFH NPR3 ODC1 PLAU RBP1 RGS4 RRAS2
S100A2 SERPINA1 SERPINE1 SFRP1 SPARC SPINK1 SPOCK1 SULF1 TAGLN THBS1 THBS2 TM4SF1 TP53I3 TPM1 TPM2 UCHL1

Set: BRD-K49328571_dasatinib_BT20_24_h_0.04_um
